BRD-A02333338_C3393M50_HCC515_6.0_h_10.0_um
Homo sapiens, Harmonizome dataset LINCS L1000 CMAP Signatures of Differentially Expressed Genes for Small Molecules

Set type: small molecule perturbation
Association: gene-small molecule associations by differential expression of gene following small molecule perturbation
Measurement: gene expression by L1000 assay

Increased expression (73):
MAOA TKT COL1A1 ENO1 COL11A1 CD46 LOC100505650 TPD52 EMP1 MMP11 HLA-DQA1 H2BC5 EGFL6 SDC2 SCD GLUL PICALM 1060P11.3 APLP2 ALDH5A1 SLC5A6 TPP1 COL6A1 TMEM259 VEGFA
KRT19 CLDN3 SST MMP9 CKB TIMP3 EGR1 FKBP1A PRPF6 GREB1 TMSB15A SELENOP ISYNA1 GAGE3 STIP1 ECM1 ASPN FOS CDH1 XIST TIPARP AEBP1 ATF3 ORC1 FN1
COL10A1 CADM1 CHN1 SHC1 THY1 FOLR1 LRRC15 SNAI2 ADD3 YWHAZ ALDH7A1 FABP7 MCL1 DHCR7 CD44 ADGRF5 GPM6B LRRC41 DHCR24 LEF1 PRAME COPA LUM

Decreased expression (81):
ABCF3 ACTG2 AGR2 ALDH1A1 ARID4B AURKA BASP1 BCL3 BCL7B C2CD5 CA12 CCNA2 CCNF CDC25A CDK17 CDK7 CEACAM5 CLPX CNN1 CSRP1 CTPS1 CX3CR1 CXCL2 DDX3Y DKK1
DNAJB1 ELK3 ETV5 FCGBP GCH1 GPX2 GRWD1 HOXA5 HSPH1 IMP3 ISG20L2 JADE2 JMJD6 KCNMB1 KCTD12 KIF2C KLF4 KRT14 MTF2 MUC5AC PDGFA PDHX PDS5B PLK2 PLS1
PNN PNP PPP1R12A PSPC1 RAE1 RARRES1 RGS2 RPP38 RPS4Y1 RUNX3 S100A2 S100A6 SERPINB9 SLC7A1 SNX11 SPRR1A SRGN STOM SUV39H1 SYNM TACC2 TCN1 TESC TFF1 TFF3
THAP11 TNPO1 TUBA4A TXLNA USP1 ZMYM2
